CPC017 A549 24H-ikk 16-10.0
Homo sapiens, Enrichr library LINCS L1000 Chem Pert

Set type: genes differentially expressed after treatment with a drug or compound
Resource: https://clue.io/

Up-regulated or higher (125):
NIPSNAP1 CBFA2T2 TRAP1 SCCPDH DNMT3L PLK1 GTF2F1 TLCD3A ZC3H7B NOTCH1 CDH3 PCNX4 PDGFRA CRISP1 CFAP45 MAT2A NMT1 ARHGEF17 CYP2E1 ASMT CCDC30 UTP25 ATF2 CDS2 HBS1L
BBS9 FBXO11 COL1A1 PTN ABCA4 TMPRSS11D ERAP1 EP400 HRH3 ATN1 CH25H EDA AMACR SIRT3 CCNA2 OAT ABL1 BHLHE40 EPN2 CLCNKB CLPX TBC1D31 RAB11FIP2 TAPBPL CCR9
CALD1 SLC25A46 CACNA1D GTF2H3 CGREF1 CNTN2 CACYBP CS EPS15L1 APOE TRIM13 BTF3P11 DPT HERC5 CCDC15 IDH2 TRIM2 CNKSR1 ACO2 GOSR1 ADCY9 GRIN1 NOS3 AKR1C2 CA4
ASCL1 DDIT4 MPC2 CAPN7 COL19A1 CAV2 ACOX3 CASP10 CD300A ECH1 AOX1 DSG2 ATP11B TASL COL1A2 SYNRG ATXN10 STK10 ASMTL MTMR7 CGGBP1 ARHGAP22 CDK2 ABI2 FAM182B
GHR DLGAP4 CASP6 EN1 BTN3A2 CAV3 CACTIN GNG5 B3GAT1 HIGD1A ALDH3A2 ADCYAP1 ARHGAP35 HDAC6 NAXD EDEM2 ARHGAP28 IFT122 CYP2R1 HUS1 ARHGAP19 SPATA6 GUCY1B1 CA12 GRIN2D

Down-regulated or lower (202):
BRD7, TOR1A, ASB1, ARHGEF2, ADGRE3, AMBRA1, GUCY1A2, STAT5B, COA1, CDC27, PTPN13, GK, GAS7, CELSR1, CASP1, CTDP1, GABRG2, APP, CALU, CHD7, ALDOB, LSR, POP4, PSME2, ANKHD1,
FRMPD4, GTF2A1, LAMA3, NR3C2, LAGE3, GFI1B, CLDN9, DCUN1D4, E2F3, PIGB, CALR, ABHD2, ADCK2, BTN3A1, CDKL5, AGRN, HMGCS1, CIITA, KLHL35, FYN, GMIP, ANKLE2, SLC5A6, HAMP, CENPA,
GGTLC2, BCL6, FIRRM, DDOST, KIF14, FRAT2, DCAKD, H2AC8, ALAD, CHST3, ADCY1, CLSTN1, CNGB3, CACNA1I, NR3C1, UBE2A, FLJ11292, CCT5, ACRV1, C22orf31, LHCGR, CDKL3, CAT, FOXG1, AURKA,
FERMT2, HPCA, ESRRA, ASTN1, PUF60, ACTA1, DUSP3, COX5B, CYTH4, ALOX12, C7, ANXA3, APAF1, SACK1E, CRNN, AAK1, DLX4, CEACAM21, SHLD2, DEGS1, ASNS, ARL1, H2BC9, ADH5, BCAR3,
CD84, TNIP1, CHRNA4, FOXO1, PPIC, ANKRD2, EPB41L1, CACNG1, CETP, BCLAF1, PHC1, ACTB, ARHGDIB, GPX7, GNAS, ALOX12B, CLEC5A, PGRMC1, TSPAN4, FOLH1, FGF18, FADS3, CDC16, CD7, BACH1,
CDH18, PPID, SMC4, GRK3, ALLC, TGFBR2, ANXA2, ADSS2, H2AZ2, FUBP1, AMH, FIP1L1, PPP1R13B, ADRA1A, COL10A1, H2AC4, CIAO3, ADAM3A, ANKRD12, FXYD3, IL1B, AGGF1, ATP5MJ, EED, ACTR5,
CD86, OXCT1, H2AC6, CAMSAP1, PPP2R5D, ANKRD36BP2, EIF4EBP1, DBN1, NENF, BID, FGFR2, CES3, NALF2, CD47, GMPR2, AEBP1, IKBKE, REX1BD, JMJD6, XBP1, RAB27A, AP4S1, KIFBP, ARHGAP26, ARMC8,
CHI3L1, MYL9, ATP6V1D, IL16, EIF5A2, EVA1B, FAM66D, BBS4, TIMM17B, LRRC41, GUK1, GNB3, PTPRC, PTGDR2, PAFAH1B3, NGRN, AMD1, C8orf44, MAPK13, EPHB2, CTNND1, CHRNA5, FUT2, ZC2HC1C, ADAM5,
DAXX, ARSB
